# CPC006 VCAP 6H-BRD-K52075040-44.4

Organism: Homo sapiens
Source: Enrichr library LINCS L1000 Chem Pert
Set type: genes differentially expressed after treatment with a drug or compound
Resource: https://clue.io/

Up-regulated or higher (152):
SLC3A2, EPOR, RPL18, SLC35F6, PTK2B, ZNF586, CYLD, DMWD, CRLF2, BAG4, HSPH1, SLC38A7, DICER1, SNAPC3, GOSR1, ANKRD12, AASS, SRGN, SRPK3, AURKA, SPACA9, RFX1, SLC27A3, ITPR2, RPL31,
NOTCH1, BCR, LYRM1, CDHR1, IFNGR1, SRC, ALDOB, PLS3, ERG, STX1A, SLC22A1, RBM15B, CAPRIN1, PLXDC1, SLC25A13, SPINK2, RNF34, SLC30A10, CTF1, SOX11, LOXL1, BICD2, CYP2W1, DBH, MAGEB2,
PHGDH, EPS15, B3GALT1, ECEL1, CDK10, MYLK, POLR3F, CRTC3, CD81, ANK1, PODNL1, NREP, COA1, CNTN1, ITGB3, SPPL2B, BMP10, CASKIN2, MNAT1, IL17RC, PAX8, CRY2, ADH5, RNASEH2A, POLD4,
DMAC2L, IGHM, CYP51A1, PLXNA1, ERGIC3, DSG2, RHOV, ASRGL1, ZSCAN32, PRB1, EP300, AMZ2, CRCP, RASGRF1, DDX18, PRX, EPS8, BSPRY, CLN3, SMC1A, DNAJC9, APBB2, AKAP8L, SYNGR3, NOL3,
APPBP2, BIN1, SSTR3, CNMD, BCL2L14, TADA3, VPS26C, SERPINB13, ARIH1, ERC2, DERA, INVS, ADCY2, HSP90B1, ABCA1, CLDN15, C2orf68, AKAP9, SQLE, POU5F1P4, RGS5, KLHL21, EDA, C11ORF48, PLXNB1,
RFPL2, PLP1, SOD2, REG1CP, CEP97, NR1H2, RRP1B, AMT, TMEM258, ERLIN1, C5, CANT1, PODXL, SPN, FN1, MELK, BDKRB2, DTL, HDC, SIKE1, PKP3, ABAT, CCL25, DNAH9, EML3,
CEP76, SLC14A2

Down-regulated or lower (94):
ZFAND5 CALHM2 GPR161 MAPKAPK2 CAPN6 ADAMTS7 LOC220594 CHML ALDOA PTPRK ASGR2 CLINT1 GFPT1 IDH3A CMPK1 HLA-DRA NRCAM CPA2 KIR3DL1 ATF7IP ABCE1 ALG8 CCDC33 KLK13 CWH43
PLCB3 DSN1 CALU CLEC1B INPP5B SPAG7 PLXND1 ATP6V1F CLN8 YRDC ALDH7A1 ARHGDIA CD80 BAIAP2 CDC14B CXCR5 CCNC TP53BP1 GATA1 CD27 TMEM230 SMNDC1 COPB2 PPIB ZNF451
PPID ALDH9A1 FOXN3 CDKN2D ENPP1 CPNE3 IQCH ATF4 COPS8 EYA2 TRAPPC6A CTNNA1 RADX NOSIP OR10J1 IRF5 DTNB MBD3 GUF1 ABCB6 RBCK1 MTCL1 CASP10 APMAP ITGA7
GOLGA1 KCNJ16 ITGBL1 FBXO11 GPR135 BUB1 ASMT ABHD6 CHN2 CCDC40 CCHCR1 P2RY14 ATXN2L IFT74 BHLHE40 ITFG2 COX7C KRT85 CEBPE
